# RNF115

Organism: Homo sapiens
Source: CM4AI KOLF21J CRISPRi Gene Perturbation Atlas, Harmonizome

Up-regulated genes (216):
ABCC3, ACVR1, ADAM12, ADRA1A, ADRA2A, AGBL4, AHNAK2, ANAPC16, ANGPTL3, ANGPTL7, ANPEP, APH1A, ARHGAP15, ASB14, B3GALNT1, BHLHA15, C16orf96, C19orf67, C1orf159, C1orf174, C1orf53, C6orf118, C6orf52, CALHM2, CARMIL3,
CATSPER3, CCDC102A, CCDC181, CCDC186, CD79A, CDKN2A, CLEC1A, CNTNAP4, COG5, CPB2, CPO, CPXM1, CRX, CRYGS, CSAG2, CSPG4, CTSO, CYP4F12, DDX4, DHRS2, DNAH12, DRC5, DXO, EBF3, ECM1,
ECT2L, ENKUR, ENPP6, ENTPD8, EXOC1L, FAM151A, FAM161B, FAM222A, FNDC7, FNDC9, GABRG1, GABRG3, GALNT9, GBA1, GJA5, GNAI1, GNAT3, GOLGA8T, GPR171, GPR21, GTF2IRD1, GUCY2F, HBA1, HDHD5, HSD17B2,
HSD17B8, HTRA3, HYPK, IDO2, IFIT1, IGFBP5, IL19, INCA1, IRGM, ISL1, ITGAD, KCNJ15, KLF5, KPNA7, KRTAP5-11, LGALS7B, LIMS2, LZTR1, MAMLD1, MARCHF10, MARS1, MED4, MMEL1, MNX1, MT3,
MYCT1, MYOM3, MYZAP, NANOS3, NAP1L5, NDUFS6, NELL1, NHP2, NLRP3, NOTO, NPBWR1, NPIPA6, NPR3, ORM2, P2RY13, PAX6, PCDHB1, PCDHB10, PCDHGA11, PDCD1, PFN4, PGA5, PHYHD1, PKD2L2, PLA2G2A,
PNLIPRP2, PNMA6F, PODNL1, POLQ, POMGNT1, POTEJ, POU2F3, POU3F2, PRELID3B, PROX1, PRR15L, PRR35, PRSS57, PSAT1, PSD4, PSMF1, PTGER4, PTK6, PVALEF, R3HDML, RAD9B, RAG1, RASGRP4, RAX, RBM44,
RBP4, RELN, REP15, RFX4, RNF157, ROCK2, RPEL1, RTBDN, RUMY1, S100G, S1PR1, SAA1, SAPCD1, SCIMP, SFN, SFRP4, SHC4, SHISAL1, SINHCAF, SLC10A4, SLC13A5, SLC34A2, SLC38A6, SLC38A8, SLC6A1,
SMKR1, SOX18, SPEF1, SQOR, ST8SIA5, STX11, SYNJ2, TACC1, TAMALIN, TAS2R19, TAS2R4, TAS2R46, TENM2, TEX13B, TGIF1, TM6SF1, TMEM121, TMEM121B, TMEM187, TMEM253, TMEM86A, TNFRSF11B, TNNI1, TP53, TRAF6,
TRAPPC12, TRIM72, TSHZ1, UBE2L5, UBXN10, UBXN4, UFSP1, UFSP2, VAX2, XKR7, ZACN, ZAN, ZC3H7A, ZNF320, ZNF862, ZNF99
